Organism: Homo sapiens
Source: Harmonizome dataset NIBR DRUG-seq U2OS MoA Box Gene Expression Profiles
Set type: drug perturbation
Association: gene-drug perturbation associations by differential expression of gene following drug perturbation
Measurement: gene expression by RNA-seq

Increased expression (144):
- RPS14 (ribosomal protein S14)
- C19orf33 (chromosome 19 open reading frame 33)
- LGALS1 (galectin 1)
- RPS3 (ribosomal protein S3)
- UBC (ubiquitin C)
- RPL37A (ribosomal protein L37a)
- RPL36 (ribosomal protein L36)
- RPS15 (ribosomal protein S15)
- RPS5 (ribosomal protein S5)
- RPL18A (ribosomal protein L18a)
- PSMB6 (proteasome 20S subunit beta 6)
- RPS19 (ribosomal protein S19)
- LAMTOR4 (late endosomal/lysosomal adaptor, MAPK and MTOR activator 4)
- RPL18 (ribosomal protein L18)
- TIMM13 (translocase of inner mitochondrial membrane 13)
- COX8A (cytochrome c oxidase subunit 8A)
- NDUFA11 (NADH:ubiquinone oxidoreductase subunit A11)
- NDUFB7 (NADH:ubiquinone oxidoreductase subunit B7)
- MRPL41 (mitochondrial ribosomal protein L41)
- MZT2B (mitotic spindle organizing protein 2B)
- RPL8 (ribosomal protein L8)
- NDUFA13 (NADH:ubiquinone oxidoreductase subunit A13)
- RPL28 (ribosomal protein L28)
- UQCR11 (ubiquinol-cytochrome c reductase, complex III subunit XI)
- TSTD1 (thiosulfate sulfurtransferase like domain containing 1)
- CISD3 (CDGSH iron sulfur domain 3)
- SSNA1 (SS nuclear autoantigen 1)
- UBB (ubiquitin B)
- CCT7 (chaperonin containing TCP1 subunit 7)
- CENPX (centromere protein X)
- SNRPB (small nuclear ribonucleoprotein polypeptides B and B1)
- C12orf57 (chromosome 12 open reading frame 57)
- METTL26 (methyltransferase like 26)
- S100A9 (S100 calcium binding protein A9)
- PSMC3 (proteasome 26S subunit, ATPase 3)
- TMEM258 (transmembrane protein 258)
- PHPT1 (phosphohistidine phosphatase 1)
- RPL13A (ribosomal protein L13a)
- RPS9 (ribosomal protein S9)
- MZT2A (mitotic spindle organizing protein 2A)
- NDUFAF8 (NADH:ubiquinone oxidoreductase complex assembly factor 8)
- MRPL14 (mitochondrial ribosomal protein L14)
- RPL35 (ribosomal protein L35)
- FTL (ferritin light chain)
- TMEM205 (transmembrane protein 205)
- UXT (ubiquitously expressed prefoldin like chaperone)
- S100A6 (S100 calcium binding protein A6)
- NDUFS7 (NADH:ubiquinone oxidoreductase core subunit S7)
- ZNRD2 (zinc ribbon domain containing 2)
- GADD45GIP1 (GADD45G interacting protein 1)
- POLR2E (RNA polymerase II, I and III subunit E)
- TIMM10 (translocase of inner mitochondrial membrane 10)
- OAZ1 (ornithine decarboxylase antizyme 1)
- AP2S1 (adaptor related protein complex 2 subunit sigma 1)
- COX5B (cytochrome c oxidase subunit 5B)
- PRDX5 (peroxiredoxin 5)
- RABAC1 (Rab acceptor 1)
- RPL30 (ribosomal protein L30)
- SSR4 (signal sequence receptor subunit 4)
- NENF (neudesin neurotrophic factor)
- BLVRB (biliverdin reductase B)
- ECI1 (enoyl-CoA delta isomerase 1)
- GUK1 (guanylate kinase 1)
- NHP2 (NHP2 ribonucleoprotein)
- CCDC85B (coiled-coil domain containing 85B)
- FAU (FAU ubiquitin like and ribosomal protein S30 fusion)
- NME1-NME2 (NME1-NME2 readthrough)
- BCL7C (BAF chromatin remodeling complex subunit BCL7C)
- HSD17B10 (hydroxysteroid 17-beta dehydrogenase 10)
- SELENOM (selenoprotein M)
- S100A2 (S100 calcium binding protein A2)
- DGCR6L (DiGeorge syndrome critical region gene 6 like)
- LSM7 (LSM7 homolog, U6 small nuclear RNA and mRNA degradation associated)
- NDUFS8 (NADH:ubiquinone oxidoreductase core subunit S8)
- FES (FES proto-oncogene, tyrosine kinase)
- LY6E (lymphocyte antigen 6 family member E)
- NAA10 (N-alpha-acetyltransferase 10, NatA catalytic subunit)
- MLF2 (myeloid leukemia factor 2)
- CENPM (centromere protein M)
- MYDGF (myeloid derived growth factor)
- PITX1 (paired like homeodomain 1)
- TIMM17B (translocase of inner mitochondrial membrane 17B)
- TFDP1 (transcription factor Dp-1)
- HMGA1 (high mobility group AT-hook 1)
- DPM3 (dolichyl-phosphate mannosyltransferase subunit 3, regulatory)
- GPX1 (glutathione peroxidase 1)
- ASPSCR1 (ASPSCR1 tether for SLC2A4, UBX domain containing)
- RPS18 (ribosomal protein S18)
- TIMP1 (TIMP metallopeptidase inhibitor 1)
- TMEM219 (transmembrane protein 219)
- KRT17 (keratin 17)
- MRPS34 (mitochondrial ribosomal protein S34)
- RPS26 (ribosomal protein S26)
- RUVBL2 (RuvB like AAA ATPase 2)
- MRPL12 (mitochondrial ribosomal protein L12)
- EDF1 (endothelial differentiation related factor 1)
- MRPL13 (mitochondrial ribosomal protein L13)
- MTLN (mitoregulin)
- LAGE3 (L antigen family member 3)
- ELOB (elongin B)
- NDUFA9 (NADH:ubiquinone oxidoreductase subunit A9)
- DDTL (D-dopachrome tautomerase like)
- CCDC167 (coiled-coil domain containing 167)
- TMEM9 (transmembrane protein 9)
- GPX4 (glutathione peroxidase 4)
- NNMT (nicotinamide N-methyltransferase)
- YDJC (YdjC chitooligosaccharide deacetylase homolog)
- NDUFS6 (NADH:ubiquinone oxidoreductase subunit S6)
- ZNHIT1 (zinc finger HIT-type containing 1)
- EIF4EBP1 (eukaryotic translation initiation factor 4E binding protein 1)
- RPSA (ribosomal protein SA)
- GSDMD (gasdermin D)
- EGFL7 (EGF like domain multiple 7)
- UQCC3 (ubiquinol-cytochrome c reductase complex assembly factor 3)
- FAM174C (family with sequence similarity 174 member C)
- NDUFA2 (NADH:ubiquinone oxidoreductase subunit A2)
- BAX (BCL2 associated X, apoptosis regulator)
- GSTP1 (glutathione S-transferase pi 1)
- SNRPD2 (small nuclear ribonucleoprotein D2 polypeptide)
- RHOC (ras homolog family member C)
- MAD2L2 (mitotic arrest deficient 2 like 2)
- DNPH1 (2'-deoxynucleoside 5'-phosphate N-hydrolase 1)
- POLR2J (RNA polymerase II subunit J)
- ZNF593 (zinc finger protein 593)
- MYL9 (myosin light chain 9)
- LSM10 (LSM10, U7 small nuclear RNA associated)
- PPDPF (pancreatic progenitor cell differentiation and proliferation factor)
- RPS16 (ribosomal protein S16)
- GALK1 (galactokinase 1)
- NAA38 (N-alpha-acetyltransferase 38, NatC auxiliary subunit)
- NTHL1 (nth like DNA glycosylase 1)
- RPS27 (ribosomal protein S27)
- POLR2I (RNA polymerase II subunit I)
- FAHD2A (fumarylacetoacetate hydrolase domain containing 2A)
- CALR (calreticulin)
- MRPL52 (mitochondrial ribosomal protein L52)
- RNF181 (ring finger protein 181)
- COMMD4 (COMM domain containing 4)
- EIF3K (eukaryotic translation initiation factor 3 subunit K)
- SMDT1 (single-pass membrane protein with aspartate rich tail 1)
- BSG (basigin (Ok blood group))
- RPS10 (ribosomal protein S10)
- GPX3 (glutathione peroxidase 3)
- NUBP2 (NUBP iron-sulfur cluster assembly factor 2, cytosolic)

Decreased expression (12):
- TOPBP1 (DNA topoisomerase II binding protein 1)
- TPD52 (tumor protein D52)
- NFKBIA (NFKB inhibitor alpha)
- CLOCK (clock circadian regulator)
- RAP1A (RAP1A, member of RAS oncogene family)
- PGK1 (phosphoglycerate kinase 1)
- RBM26 (RNA binding motif protein 26)
- LNPK (lunapark, ER junction formation factor)
- SRGAP2C (SLIT-ROBO Rho GTPase activating protein 2C)
- HNRNPK (heterogeneous nuclear ribonucleoprotein K)
- UGT8 (UDP glycosyltransferase 8)
- CACUL1 (CDK2 associated cullin domain 1)

Set: AE-73-KX58_0.01uM
Dose=0.01uM, Lubiprostone, ClC-2 Channel Activators targeting CLCN2 (Novartis, 157920)
Link: https://pubchem.ncbi.nlm.nih.gov/compound/157920
